# Cilengitide

Organism: Homo sapiens
Source: Enrichr library LINCS L1000 Chem Pert Consensus Sigs
Set type: genes differentially expressed after treatment with a drug or compound
Resource: https://maayanlab.cloud/sigcom-lincs/#/Download

Up-regulated or higher (248):
PBK, LMO2, AHNAK, CD93, COL21A1, AGR2, SFRP4, NFKB1, SFRP1, IFIT3, IL1RN, FOXL2, GUCY1A1, DHRS3, FCGRT, HERC6, HNRNPA1, CCNB2, MDK, AOC1, LMNB1, ROBO1, F13A1, AKR1B10, GFPT2,
XPO7, ZNF586, PTCH1, ZC3HAV1, NTRK2, ACP6, SPARCL1, SLC25A37, ADGRG6, PDGFRA, LAMA4, ID1, SERPINB4, CDH11, COL5A2, KIF4A, TCN1, COL15A1, MAP4K4, IKBKE, CRIP1, COL6A2, RAB25, PEG3, RARRES1,
IMPDH2, ERAP1, UBE2C, RAD23B, SOBP, DUSP5, THBD, NRP1, MAP3K5, SLC39A8, NDN, OASL, IFIT1, KIF20A, SRPX2, IFI44, LAP3, HSD17B11, COLEC12, SPRR1B, PTGER4, HOXC6, BNC2, CD9, NOVA1,
ANP32A, ENPEP, NLGN4X, GANAB, PLLP, RBM23, NR4A1, ESR1, FXYD3, CD14, KRT19, ZFP36L1, MARCKS, PRAME, ZNF331, OAS2, VWF, RNASET2, VCAM1, HLA-DRB1, VAV3, GSTM3, WFDC2, UGT8, VCAN,
DLST, CENPE, GJA1, GBP1, CTSS, PITX1, ISLR, CTSO, STUB1, NR4A2, VCL, LHFPL2, SPRR3, CA2, LGALS2, PDE4B, RRM2, OIP5, PIGB, COL1A2, NRIP3, SLC7A7, TNFSF10, DDX60, DLGAP5,
AP1M2, CDK2, NID1, CD44, CD40, HOXB7, TFPI, PHLDA1, ANO1, IGFBP4, TRIB2, HERC5, HLA-B, CRABP2, IFI16, ST6GALNAC2, CLEC2B, PRPF4, NBL1, RBP1, PROM1, BST2, MAFB, SORL1, CXCL10,
TFF3, PDGFD, KCTD12, CD74, TDP1, PBX1, COL6A1, ATP1A1, TBX2, MME, LY6D, LMO4, CLCA4, TP63, EEF1A2, FCGBP, DAZAP2, OLFML2A, ALDH1A3, PARP2, DLD, RGCC, HLA-DPA1, ANXA6, SPINT2,
GATA2, CCNB1, CD83, LPAR6, NLRP2, SYK, CAMK2N1, RPA2, SET, TRH, AUTS2, CXCL12, STAP2, PARP1, OXA1L, SRP72, HNRNPH1, GATM, KRT13, RIPK2, TRPS1, PDE10A, MMP11, COL3A1, SERPINI1,
PDGFRL, EIF5, EDNRA, GBP2, HLA-DRA, CD34, PLAT, CPA3, PIK3R1, PRKCA, PLBD1, PLAUR, CEACAM6, HSD11B2, STK10, MX1, CRISP3, NBPF10, MEX3D, TNFAIP2, IFI27, CLEC11A, FABP4, CTSK, LEF1,
GASK1B, HNRNPA0, CHST15, KLF4, CPB1, RSAD2, ID3, MTMR11, KLF2, ADD3, NDNF, RELB, SLC44A4, BEX3, CILP, MGP, DMXL2, BDH2, CKAP4, ADCY3, MARCKSL1, JADE2, CSAD

Down-regulated or lower (247):
ABAT, ABHD11, ACAT1, ACSL1, ACSL3, ACSL4, ACTA2, ACTC1, ACTG2, AGTR1, ALB, ALDH1B1, ALOX15B, AMBP, AMDHD2, AMOTL2, APCS, APOC1, ARHGAP29, ASNS, ASS1, BAG2, BCL2L1, BHMT2, BMI1,
C4BPA, CBS, CCL20, CD200, CD320, CD46, CD55, CDH18, CDH2, CDHR1, CDKN1A, CHAC1, CHI3L1, CHN1, CHN2, CHRDL1, CLDN3, CLIC5, CNN1, COBLL1, COG2, COL4A3, COQ8A, COX17, COX7A2,
CP, CPB2, CR2, CRIM1, CRLF1, CRP, CRYAB, CXCL13, CYFIP2, CYP2E1, DEGS1, DHCR24, DIPK1A, DNAJB2, DNAJB6, DNAJC6, DNM1L, DSP, DSTN, EFR3A, ELOVL4, ENPP2, EPS15, EPS8, EPS8L2,
FABP1, FASN, FASTKD1, FCGR2B, FGA, FGG, FGL1, FKBP11, FMO3, FNBP1, FOLR1, FST, FSTL3, GADD45A, GAS6, GDF15, GDPD5, GLS, GNAS, GOLGA8A, GOLT1B, GPNMB, GSTT1, GTPBP8, HACD1,
HAMP, HMGCS1, HPCAL1, HS3ST2, HSD17B6, HSPB8, HTATIP2, IDH2, IER5, IGF2R, IGFBP2, IKZF1, INHBB, INHBE, INSM1, ITGA7, ITIH3, KAZN, KIF5B, KLHL23, KLK5, KRT7, L1CAM, LDOC1, LGALS3,
LGSN, LIMCH1, LIMS2, LMO3, MAB21L1, MAOB, MET, METTL5, MICAL2, MINK1, MMADHC, MOB4, MSMO1, MT1E, MT1G, MT1H, MT1HL1, MT1M, MT2A, MXD4, MYBPC1, MYLK, MYO1B, MZB1, NCKAP1,
NEDD9, NINJ2, NMU, NNMT, NPY, NRXN3, NSDHL, NUP210, NUP85, NXN, ORC4, OSBPL9, OXTR, P4HA1, PCP4, PDCD4, PGC, PLIN2, PLOD2, PNKP, POLR1D, POLR2L, PPL, PRKAR1A, PRPF40A,
PSG5, PSMD14, PSTPIP2, PUF60, PXDC1, QPRT, RAB21, RAB33A, RAB3B, RBP4, RELN, RGS2, RND3, RNF43, RPS27L, RRAGC, RRAS2, RRS1, RTN1, RTN2, S100A8, SAC3D1, SAMSN1, SC5D, SCAF4,
SCD, SCN3A, SCRIB, SDC4, SERPINC1, SERPINE1, SESN1, SFTPC, SGCE, SLC29A1, SLC30A1, SLC38A1, SMCO4, SNX11, SPEG, SPP1, ST18, ST6GAL1, ST6GALNAC5, STK26, STOM, SYBU, TARBP1, TCTA, TDG,
TES, TESC, THBS2, TIMM17B, TIMP4, TM9SF3, TMEM267, TMPRSS3, TNFRSF12A, TNIP1, TNS1, TRAPPC3, TRIB3, TRIT1, VDAC1, VEGFA, WIF1, YME1L1, ZBED2, ZBTB16, ZBTB18, ZDHHC11
